Organism: Homo sapiens
Source: Harmonizome dataset Carcinogenome Chemical Perturbation Carcinogenicity Signatures
Set type: small molecule perturbation
Association: gene-small molecule perturbation associations by differential expression of gene following small molecule perturbation
Measurement: gene expression by L1000 assay

Increased expression (5):
MAMLD1, DLK1, ZW10, PYCR1, IHH

Decreased expression (14):
ANXA3, CRK, MSMO1, NCK1, YTHDF1, VAT1, NGRN, LPGAT1, ATP11B, FOSB, CDPF1, FLCN, SERPINE1, UBXN7

Gene list: CRCGN015_MCF10A_48H:D21
coumophos 10.81 um perturbation at 48 h in MCF10A (Carcinogenome)
